Gene list: testosterone-5271
Species: Homo sapiens
Database: Harmonizome dataset CMAP Signatures of Differentially Expressed Genes for Small Molecules
Set type: small molecule perturbation
Association: gene-small molecule associations by differential expression of gene following small molecule perturbation
Measurement: gene expression by microarray

Increased expression (100):
STAB2, HDLBP, DYRK1A, ZNF428, CD3D, INHBE, CPM, TNKS2, SDC3, IRS2, TCF20, INPP4A, MAFF, STK16, RAB6B, PTGES, GABRA2, IFIT1, ZNF76, PIP5K1A, CHAC1, ZNF516, LLGL1, GATAD2A, INO80D,
ADORA1, ZXDB, NPR3, NAV2, SH3BP2, PRB1, HSPG2, WDR55, PBXIP1, FAM30A, BCL2L11, HEY2, HMOX1, RAD50, TAT, GJA4, PEX26, BRINP2, UNC119, TTC38, AP2B1, EHD2, SLC24A3, BAX, KCNJ5,
KAT6A, OLFML2A, PVT1, UBXN1, CHST3, IL24, DCN, CAMK2B, RAPGEFL1, BCL6, SOX9, ARHGAP26, TBC1D2, CILP, CD79B, EGR1, PTCRA, TSKS, THY1, KDM4B, GADD45B, KHSRP, LPAR4, PPP3R1, CD22,
CUEDC1, CD5, KMT5A, GREB1, EGR3, NPM3, MYBL1, PBX2, PTPRCAP, HRH2, MPL, MED16, ETV5, NF1, EFR3B, CTNS, ME1, ARHGEF17, CEMIP, USP2, BMP1, PPP1R2C, SLC35E2A, SNX29P2, XIST

Decreased expression (97):
ABHD17B ACADSB ACTR8 ADCY7 ADTRP ALPK1 ANP32A-IT1 ATP6V1G2 BAG4 BRINP3 CARHSP1 CCDC68 CEP295 CMKLR2 CNNM4 CYP1A1 DPY19L1P1 DRD1 EHMT1 EPB41L5 ERCC4 ERCC6 ERN2 FAABTP FBXW12
FER FLCN FOXRED2 GABRB2 GADD45G GATC GINS4 GPATCH2L GTF2H3 GUSBP3 H1-3 H4C5 HERC3 HP1BP3 HSPA1L IFI27 IFI6 KCNK12 LRCH3 LRRC37A3 MBTD1 MFSD11 MMP2 MRPL41 NACA4P
NEK11 NLRX1 NPL NT5E NXPE3 OAS3 ODAD2 OR2B6 PADI1 PAFAH2 PCDHA9 PDE12 PLA2G4C PLEKHA6 POLR2J2 RAB3A RALGPS2 RASSF2 RIN1 RNF126P1 S100A9 SAYSD1 SLC22A14 SLC25A23 SLC9A5
SLIT2 SRD5A3 SSR3 STARD5 SUZ12P1 TAOK1 TCTN1 TEP1 TRMT2B TUT1 UBQLN4 VEZT VPS50 XPNPEP3 XRCC2 YIF1B YY2 ZFHX4 ZNF611 ZNF652 ZNF669 ZNF747
